# CPC003 VCAP 24H-hinokitiol-10.0

Organism: Homo sapiens
Source: Enrichr library LINCS L1000 Chem Pert
Set type: genes differentially expressed after treatment with a drug or compound
Resource: https://clue.io/

Up-regulated or higher (127):
ITGA8, AHCYL2, TANK, RNF167, BAP1, BCLAF1, IL16, SPAG7, GUF1, HOXB8, TDRD3, AK2, P2RY14, ATN1, TM6SF1, FLJ42627, APOE, IDH3A, SMYD3, ADRA1A, NRF1, ASMTL, GHR, HADHA, DPF2,
FAIM, PAX4, TMEM230, PKIG, ARHGAP26, LHX1, JMJD7, MVB12B, KAZN, CDC14B, WASHC3, TGFB2, ABCD3, KIR3DL1, ZNF132, CLN5, TM9SF1, ENPP1, APMAP, ADH5, PNOC, CPD, CBLL1, TCP11L1, CEP76,
CFLAR, FBXO9, PDK3, CDC42EP1, CILP, PPP1R14B, CCDC144A, MAB21L1, AP3S2, HOMER2, TLE6, FZD9, RBCK1, ETAA1, CIAPIN1, ABI2, ADCY2, DTNA, MEAK7, COL1A1, NOX4, DCAF11, ZNF512B, BTD, PSG3,
ALDOB, C5, ARID4B, MSX1, LIMCH1, CYP4F11, KIAA0894, COLGALT2, TRIM13, GPC4, GJB3, PHKG2, B3GALT4, PPP2R5D, SUB1, FERMT2, PLCE1, SLC27A3, KCNJ5, SYTL2, CPA2, ZNF669, TBC1D1, ASPN, STK17A,
ASB4, TAPBPL, IQCH, GRN, ARSD, AOX1, ANK1, YIPF1, AKR1C3, PKP3, PRPH, COQ8A, DNAH6, RBM15B, TLCD3A, MDN1, DSG2, HLA-DRA, KDM4A, TAX1BP1, ITGBL1, GNA11, IFT122, P2RY2, ASCL1,
CMAS, BNIP3

Down-regulated or lower (88):
ZNF862 HROB PRAF2 P4HA2 ANXA11 ARPP19 LPGAT1 TNIP1 AKR1C1 SESN1 URI1 CEP57 CCNF EIF3G FGD1 ZMYM2 ILK EVA1B MYBL2 SEC61A2 ATF7IP NPC1 SMNDC1 YJU2 DAXX
PRKACA PAICS BABAM2 FASTKD5 BCR CABIN1 CD86 CACNA1A DDX6 RPN1 CMPK1 DICER1 AMIGO2 PCM1 SNTB2 FLNB CDC42 TMEM242 WDR26 CACNB1 ANKRD36BP2 WIPI1 UBE2J1 IHH IKBKB
BMAL1 DPP6 CPNE3 ACSL5 ABHD2 PLXND1 GABRE CELSR3 CIB2 FBN1 KYAT3 CALM3 BAD STAT5B BID PGRMC1 AMMECR1 SBSPON FERMT2 AURKA COBLL1 RBM6 OPLAH UBE3B ASAP2
EFCAB14 ODR4 ARHGAP25 STX4 ATG3 GALR3 GSK3A OXCT1 FBXO9 HMGCR FN1 CD59 HS3ST1
